Large-Scale Punctuated Late Evolution GSE63124 4
Homo sapiens, Enrichr library RNAseq Automatic GEO Signatures Human

Study: GSE63124
Set type: genes differentially expressed between conditions of a GEO RNA-seq study

Up-regulated or higher (250):
PLOD2, SLC17A5, EIF1, ITGA10, CDC42EP2, IER3, SIDT2, CCN3, MT-CO2, TRIB3, VEGFA, TSPYL2, CREBRF, HYOU1, CLIP2, DHX58, AKR1C1, ZCCHC24, ENDOD1, MXD4, RCN3, DNAJB9, MAGED1, MUC1, ICAM1,
C6orf141, ANO8, RASSF5, LRP10, ABRAXAS1, WSB1, IFITM10, ABTB1, CALCOCO1, PIM1, MAN1B1, ORAI3, ACSS2, PLD3, TMEM140, ARRDC4, MTRNR2L8, NAMPT, HID1, LZTS2, SCD, NUCB2, ADGRV1, GAA, SLC2A6,
BTN3A1, NFKBIA, EPAS1, CLK1, IDH1, PDK4, TRIB2, GNE, LURAP1L, AL513122.2, C1RL, SYVN1, LOXL2, IFITM3, ROBO3, SMIM3, TRIM2, HSPA5, TXNIP, MVD, TPRG1L, SAT1, BCL6, FZD1, CUL7,
STING1, MTRNR2L6, CCNG2, MTRNR2L12, IGBP1, ATP1B1, CTH, PPP4R4, IL6, CCPG1, YIPF2, STAT2, PNRC1, ERO1B, TPP1, P3H1, HSP90B1, CDK2AP2, NPAS2, IFIT3, SHB, RAB24, BNIP3, SERPINE2, WARS1,
LSS, QPCTL, DDX60, ALDOC, CTSA, MAN1A1, P4HA1, C3, PCDHGA3, CRELD1, EEF2, BTN3A2, TSPAN1, CYP51A1, GHDC, CNNM1, PDIA4, GRN, RHBDF1, EVI2B, TGFBR3, CALHM2, AKR1B1, WDR19, GALNT9,
TNFSF10, LOX, ABCC3, SLC27A1, PNPLA6, ABHD14B, LTBP4, LRATD2, EPHA7, NUCB1, AP000769.1, FURIN, DHCR7, C1QTNF1, IRF9, ISYNA1, ARSA, DUOX2, HERC5, CTSL, SLC25A29, PDIA5, WIPI1, EIF2A, PTPRM,
IFIH1, PTPRE, PLXND1, PFKFB4, EEF1A1, IFITM1, RANBP3L, TNIP1, PLAAT4, TPD52L1, NPY1R, HMGCR, MTRNR2L1, NDRG1, NAGLU, FBXO32, FAM193B, JUP, PINK1, EVPL, P4HB, PLXNA3, OASL, EIF4A2, ZNF277,
AKR1C2, ASAH1, CSF1, ANGPTL2, SPAG4, RP11-295K3.1, PAN2, HLA-E, LIMA1, MTRNR2L11, CDR2L, AGFG2, MSMO1, SLC4A11, GLP1R, THBS3, NEU1, PPP1R3E, TSC22D3, P4HA2, HERPUD1, FN1, BBS1, SNHG32, PDIA3,
SLC2A3, SEZ6L2, GBP2, ARHGEF2, HMGCS1, BHLHE40, NFKBIZ, CHPF, ANKZF1, KCNK5, PBXIP1, EIF2AK3, NTN4, DDIT3, TNFSF15, KDELR3, ISG15, TMEM231, CFB, PAX8, TCIRG1, NR2F1, NNMT, ASNS, KLF4,
SLCO4A1, LAMB2, MXI1, ZNF581, SLC2A13, RHBDF2, DDIT4, LETMD1, HSF4, IL18, IFIT1, ZSWIM8, TBC1D8, NINJ1, TCP11L2, NR1H3, LIPH, KLHL24, TRIM8, IFIT2, CALR, BTN3A3, PLOD1, FASN, MANF

Down-regulated or lower (250):
ACTB, ADCY3, ADGRF1, AKAP12, ALDH1A3, ANLN, ANP32E, AP1S3, AP2B1, APOBEC3B, ARHGAP11A, ARHGEF26, ASF1B, ATAD2, AXL, BARD1, BICC1, BIRC5, BMAL2, BRCA1, BRI3BP, BRIP1, BUB1, C6orf132, CAP2,
CAV1, CCAR1, CCBE1, CCDC85C, CCNB1, CCND1, CCNE2, CD109, CDC20, CDC45, CDCA2, CDCA4, CDCA7, CDK1, CDKN3, CENPE, CENPK, CHML, CIP2A, CLDN2, CLN6, CLSPN, COTL1, CPA4, CSE1L,
CTPS1, DARS2, DEPDC1, DEPDC1B, DHFR, DHX9, DIAPH3, DKC1, DLGAP5, DNA2, DNMT1, DOCK2, DPYSL3, DTL, E2F8, EBNA1BP2, EDN2, EIF5A, EIF6, EMP1, ERCC2, ERCC6L, ERH, ESCO2, EXO1,
EZH2, F3, FAM111B, FANCD2, FANCI, FARSB, FEN1, FH, FJX1, FKBP5, FLNC, FOSL1, FOXM1, G3BP1, GART, GINS1, GJC1, GPRC5A, HELLS, HHIP, HMGB1, HMGB2, HMGB3, HMGN2, HMMR,
HNRNPA2B1, HNRNPD, HNRNPL, HNRNPM, HSP90AA1, ILDR2, KIF11, KIF15, KIF18B, KIF20A, KIF20B, KIF23, KIF4A, KLHL23, KRT7, KRT80, LAD1, LDLRAD3, LMNB1, LMNB2, LPCAT2, MACC1, MAP3K14, MCAM, MCM10,
MCM2, MCM3, MCM4, MCM5, MCM6, MCM7, MELK, MEST, MMP24, MMP7, MORC4, MSH2, MSH6, MSI2, MTHFD1, MYBL2, MYH10, MYLK, MYO1B, MYO5C, MYOF, NAV3, NCAPD2, NCAPD3, NCAPG,
NCAPG2, NDC80, NME1, NMT2, NRG1, NUP155, NUP188, NUP205, NUP210, NUSAP1, OPN3, ORC6, OXCT1, OXTR, PAICS, PALS1, PCLAF, PCNA, PEA15, PFAS, PFN1, PLAU, PLEK2, PLK2, PLPP4,
PM20D2, POLA1, POLD2, PRC1, PRKAG2, PRR11, PRTFDC1, PSMC3, PTPN11, PTTG1, R3HDM1, RAI14, RBL1, RFC2, RFLNB, RFWD3, RGS5, ROR1, RRM1, RRM2, RTL10, RUVBL1, SACK1D, SERINC2, SHANK2,
SHCBP1, SKP2, SLC1A3, SLC8A1, SMC1A, SMC4, SMPD3, SORBS1, SPC25, SPDL1, SRRT, SRSF1, SRSF3, STMN1, SYNCRIP, TAF15, TCOF1, TFPI2, THBS1, THOP1, TINAGL1, TK1, TOP2A, TPM1, TPM3,
TPX2, TRA2B, TRIM14, TRIP13, TUBA1B, TUBA1C, TUBB, TUBB4B, TUBB6, TYMS, UBASH3B, UBE2T, UHRF1, UNG, USP13, VCL, VIPR1, WDHD1, WDR3, WNT7A, WWC1, YBX1, ZNF488, ZWILCH, ZWINT
